Tunicamycin C57BL-6J mice - primary Mouse Embryonic Fibroblasts GSE63756
Mus musculus, Enrichr library RNA-Seq Disease Gene and Drug Signatures from GEO

Study: GSE63756
Set type: genes differentially expressed between conditions of a GEO RNA-seq study
Resource: http://www.ncbi.nlm.nih.gov/geo/

Up-regulated or higher (494):
Aars1 Abce1 Actr2 Actr3 Aebp2 Aff1 Akr1a1 Aldh18a1 Amotl2 Ankrd1 Ankrd11 Anp32b Anxa1 Anxa2 Anxa3 Anxa5 App Arcn1 Arf4 Arhgap29 Arhgef2 Arl14ep Arpc2 Asah1 Asns
Atf3 Atf4 Atp13a3 Atp2a2 Atp5f1b Atxn2l Azin1 Bcat1 Bclaf1 Bdnf Bhlhe40 Brd2 Btf3 Bzw1 Cald1 Calm1 Calm2 Calr Calu Canx Capn2 Caprin1 Capza2 Cars1 Cast
Cav1 Cavin2 Cblb Ccl2 Ccn1 Ccn2 Ccn4 Ccng1 Cct2 Cct4 Cct5 Cct7 Cct8 Cd164 Cd44 Cd63 Cdc42 Cdc42ep3 Cdv3 Cfl2 Cggbp1 Chac1 Chd2 Cited2 Cltc
Cnbp Col5a2 Copa Copb1 Cops2 Coq10b Cpe Cpox Creb3l2 Creld2 Csde1 Csf1 Csnk1a1 Ctsl Cttnbp2nl Cul3 Cyb5r1 Ddit3 Ddr2 Ddx21 Ddx3x Ddx5 Ddx50 Denr Derl1
Dhx15 Dlc1 Dnaja2 Dnajb11 Dnajb9 Dnajc10 Dnajc3 Dstn Edem1 Eef1a1 Eef1b2 Eef1g Egr1 Eif1 Eif1a Eif2s2 Eif3a Eif3c Eif3e Eif4a1 Eif4a2 Eif4b Eif4g2 Eif5 Eif5b
Enah Epha2 Eprs1 Ereg Ero1a Errfi1 Esd Esyt2 Etf1 Fads3 Far1 Fermt2 Fhl1 Fhl2 Filip1l Flnc Flrt2 Fosl2 Frmd6 Fth1 Fus Fyn Gadd45a Gadd45b Gadd45g
Gars1 Rgs16 Gdi2 Ggnbp2 Ghitm Gja1 Gm10052 Gm10275 Gm10288 Gm10359 Gm12671 Gm12918 Gm15500 Gm20716 Gm21092 Gm28661 Gm4332 Gm5537 Gm5641 Gm9843 Gnai3 Gnl3 Got1 Grem1 Grem2
Gtpbp4 H13 H3f3b Hbegf Hdlbp Herpud1 Hk2 Hmga2 Hmox1 Hnrnpa1 Hnrnpa2b1 Hnrnpa3 Hnrnpc Hnrnpdl Hnrnpf Hnrnph1 Hnrnpk Hnrnpu Hsp90aa1 Hsp90ab1 Hsp90b1 Hspa4 Hspa8 Hspa9 Hspd1
Hyou1 Iars1 Ibtk Ier3 Ifrd1 Il1rl1 Ipo5 Ipo7 Itga5 Itgb1 Ivns1abp Jag1 Junb Kank1 Kctd11 Kif5b Klf6 Kpnb1 Ktn1 Lamp2 Laptm4a Lars2 Dld Lif Lims1
Lonp1 Lox Lrrfip1 Magt1 Manf Mapk6 Mat2a Matr3 Mbnl2 Mcfd2 Mcl1 Mdm2 Metap2 Mis12 Mob1a Mgat2 Morf4l1 Morf4l2 Mrfap1 mt-Atp6 mt-Co2 mt-Nd6 Mthfd2 Mthfr Mtpn
Myl12a Naa15 Naa50 Nabp1 Nap1l1 Nars1 Nfe2l1 Nfe2l2 Nfil3 Nfkb1 Nfxl1 Nktr Noct Myc Arc Nop56 Nop58 Npm1 Nptn Nucleolin Nupr1 Nus1 Oat Odc1 P4hb Pabpc1
Pafah1b1 Pafah1b2 Pck2 Pcnp Pdia3 Pdia4 Pdia6 Pdlim5 Pgk1 Phgdh Phlda1 Phldb2 Picalm Pja2 Plcxd2 Plk2 Pls3 Ppfibp1 Ppia Ppp1cb Ppp1r15a Ppp4r2 Prdx1 Prkar1a Prpf40a
Prss23 Psat1 Psmc6 Ptgs2 Ptma Ptp4a1 Ptp4a2 Lars1 Ptx3 Rab18 Rab1a Rabggtb Rac1 Rack1 Rad23b Ran Ranbp2 Rap1b Raph1 Rars1 Rassf1 Rbm15b Rbm25 Rbm3 Rbm39
Rbms1 Rbpj Rcan1 Rheb Rhoa Rnd1 Rnd3 Rnf11 Rnf4 Rock2 Rpl10-ps3 Rpl10a-ps1 Rpl13a Rpl14 Rpl15-ps3 Rpl17 Rpl23 Rpl23a Rpl3 Rpl35a Rpl4 Rpl6 Rpl7 Rpn1 Rpn2
Rps12-ps3 Rps14 Rps18 Rps2 Rps20 Rps24 Rps27a Rps27a-ps3 Rps3 Rps3a1 Rps4x Rps6 Rps6-ps4 Rps7-ps3 Rps8 Rps9 Rrbp1 Rsl1d1 Rsrp1 Rtn4 S100a6 Sar1a Saraf Sars1 Sash1
Sat1 Scpep1 Sdcbp Sdf2l1 Sec61a1 Sec63 Sel1l Selenos Serbp1 Serinc1 Serinc3 Serp1 Serpinb6a Serpine1 Serpinf1 Serpinh1 Sesn2 Sf3b1 Sgk1 Spp1 Sh3bgrl Shmt2 Skil Slc1a4 Slc20a1
Slc25a3 Slc2a1 Slc35b1 Slc38a2 Slc39a7 Slc3a2 Slc7a1 Slc7a5 Snai2 Snrnp70 Snx5 Soat1 Spcs2 Spcs3 Sqstm1 Srp54a Srp54b Srsf1 Srsf10 Srsf11 Srsf2 Srsf3 Srsf5 Srsf6 Ssb
Ssr1 Ssr3 Strap Strn3 Stt3a Stt3b Suco Surf4 Syncrip Syvn1 Taf15 Taf1d Tagln Tardbp Tars1 Tcea1 Tceal9 Tcp1 Tes Timp1 Tm9sf3 Tmcc3 Tmed2 Tmed5 Tmed7
Tmed9 Tmem41b Tmsb4x Tnfaip3 Tomm70a Top2a Tpm1 Tpm3 Tpm4 Tpp2 Tpt1 Trib3 Trim35 Tsc22d1 Tsc22d2 Txnip Txnrd1 Uba6 Ube2d3 Ugdh Uso1 Usp36 Usp47 Vcp Vegfa
Vgll3 Vim Vps35 Wars1 Wdr43 Wsb1 Xbp1 Xpot Yars1 Ywhab Ywhae Ywhag Ywhaz Zc3h11a Zc3h15 Zc3h7a Zfas1 Zyx

Down-regulated or lower (496):
2310022B05Rik, 2510039O18Rik, 5031439G07Rik, Aacs, Abhd17a, Acaca, Acly, Aco2, Acta1, Actb, Actn1, Actn4, Actr1a, Actr1b, Adam19, Adamts12, Adcy6, Adgra2, Adgrl1, Aebp1, Agap3, Ago2, Agpat1, Agrn, Ahnak,
Ahnak2, Akap12, Akap13, Akt1, Aldoa, Angptl2, Ank, Ankrd13b, Ankrd52, Ap2a1, Aqp1, Arhgap1, Arhgap23, Arhgap35, Arhgdia, Arhgef17, Arhgef40, Arid1a, Arpc1b, Dok1, Atp11a, Atp1a1, Atp5mc2, Atp6-ps, Atp6v0c,
Atp8b2, B4galt5, Bace1, Bag6, Bak1, Baz2a, Bcl9l, Bcr, Bgn, Birc6, Bmp1, Bptf, Calm3, Camk2g, Carm1, Cavin1, Cbx6, Ccnd3, Cd151, Cd248, Cd81, Cdc42bpb, Cemip2, Cep170b, Cep250,
Chd3, Chd4, Chd9, Chpf, Chpf2, Chst12, Cic, Ckb, Clip2, Cnot12, Col12a1, Col16a1, Col1a1, Col1a2, Col2a1, Col3a1, Col4a1, Col4a2, Col5a1, Col6a1, Col6a2, Col6a3, Col7a1, Colgalt1, Coro1c,
Crip2, Crlf1, Csnk1g2, Cspg4, Cst3, Ctdsp2, Ctnnd1, Ctsd, Ctxnd1, Cul7, Dab2ip, Dag1, Ddb1, Dhcr24, Dlg5, Dot1l, Dst, Dusp1, Dvl1, Dvl3, Dync1h1, Ece1, Eef2, Efhd2, Ehd2,
Ehmt2, Eif4g1, Elob, Emilin1, Emp1, Emp3, Epb41l1, Nbl1, Erdr1x, Ergic1, Erf, Ext2, Extl3, Fam89b, Fasn, Fat1, Fau, Fblim1, Fbln2, Fbln5, Fbn1, Fbxw8, Fhod1, Fkbp10, Flii, Flna,
Flnb, Fmnl3, Frmd8, Fscn1, Ftl1, Ftl1-ps1, Furin, Fzd2, Fzd7, G6pdx, Gaa, Galnt2, Galntl6, Gapdh, Gas2l1, Gas6, Gcn1, Git1, Glg1, Gm20431, Gm42674, Gm45234, Gm5148, Gna11, Gnai2,
Gnas, Gnb2, Gpc1, Gpi1, Gpr153, Grip2, Gsn, H6pd, Hcfc1, Hdac7, Heatr5a, Herc2, Hipk2, Hmga1, Hspg2, Huwe1, Icmt, Id1, Ier5l, Iffo2, Ifitm2, Igf2, Igf2r, Igfbp5, Igfbp7,
Inf2, Inhba, Inppl1, Ints1, Iqgap1, Iqsec1, Irf2bpl, Itga3, Itgb3, Itgb5, Itpr3, Jph2, Jup, Kank2, Kctd10, Kctd17, Kif1a, Kif1c, Kirrel1, Klhdc8a, Klhl21, Kmt2a, Kmt2d, Kremen1, Lama5,
Lamb1, Lamc1, Lasp1, Ldha, Ldlr, Lgals1, Llgl1, Lmna, Lmod1, Loxl1, Loxl2, Loxl3, Lrfn4, Lrp1, Lrp10, Lrp5, Lrrc15, Lrrc32, Lrrk1, Ltbp2, Ltbp3, Macf1, Man2a2, Map1a, Mapkbp1,
Marcksl1, Marveld1, Masp1, Mast4, Mcam, Mef2d, Megf8, Mex3d, Mgat5, Mgp, Mical2, Micall1, Midn, Mif, Mink1, Mknk2, Mlf2, Mmp14, Mmp2, Mprip, Mrc2, Msn, mt-Co1, mt-Cytb, mt-Nd1,
mt-Nd2, mt-Nd4, mt-Nd4l, mt-Nd5, Mtch1, Mtcl2, Mxd4, Myadm, Myh9, Myl9, Myo1c, Myo9b, Nacc1, Nacc2, Nav1, Nav2, Ncam1, Ncor2, Ncs1, Ndrg4, Ndst1, Nectin1, Neu1, Nfic, Nfix,
Niban2, Nid1, Nisch, Nlgn2, Noc2l, Nphs1, Numbl, Nynrin, Oaf, Ogdh, P3h3, P3h4, P4ha3, Pakap, Palld, Pappa, Parvb, Pbxip1, Pcbp4, Pcdhgc3, Pcolce, Pdgfrb, Peak1, Pgam1-ps2, Phlda3,
Phldb1, Piezo1, Pik3r2, Pip4k2b, Pip5k1c, Pitpnm2, Pkm, Plau, Plaur, Plec, Plekhg2, Plod3, Plxna1, Plxnb2, Polr2a, Pom121, Ppp1r14b, Ppp1r18, Ppp1r9b, Pkd1, Prpf8, Prr12, Prrc2a, Prrc2b, Prrc2c,
Prrx2, Cap1, Psmd3, Ptgfrn, Ptk7, Ptms, Ptpn14, Ptprf, Ptprs, Pxdn, Tns1, Pygb, Rab1b, Rab43, Rab5c, Rapgef1, Retreg3, Ripor1, Rnf145, Rpl10, Rpl11, Rpl13, Rpl15, Rpl27, Rpl28,
Rpl29, Rpl31, Rpl35, Rpl37rt, Rpl41, Rpl7a, Rps11, Rps12, Rps15, Rps16, Rps17, Rps21, Rps28, Rps29, Rps6ka4, Rps7, Rusc2, Rxra, S100a11, S100a4, Samd4b, Sbf1, Scaf1, Scarb1, Scarf2,
Scd1, Scd2, Sdc1, Sdc3, Selenon, Sema7a, Setd1a, Setd7, Sh3bp1, Sh3pxd2a, Sh3pxd2b, Shc1, Sidt2, Sigmar1, Sipa1l3, Ski, Slc35e4, Slc48a1, Slc6a6, Slit3, Snai1, Son, Speg, Spen, Sptan1,
Sptbn1, Srebf2, Srf, Srrm2, St3gal1, St3gal2, Sulf2, Synpo, Taok2, Tcf3, Tecr, Tesk1, Tgfb3, Thbs1, Thy1, Timp2, Timp3, Tinagl1, Tkt, Tle5, Tln1, Tmem170, Tmem184b, Tmem63b, Tmsb10,
Tnc, Tnrc18, Tnrc6a, Tns3, Tpi1, Tpp1, Traf4, Trrap, Tspan4, Ttyh3, Tuba1a, Tuba1b, Tuba1c, Tubb2a, Tubb4b, Tubb5, Tubb6, Tulp4, Uba52rt, Ubap2, Ubap2l, Ubb, Ubc, Ube2m, Ube3b,
Uba52, Ubr4, Unc5b, Uqcr11, Vasn, Vat1, Vcl, Wdfy3, Wdr1, Wdr6, Wdr81, Wnk1, Zbed6, Zbtb47, Zc3h7b, Zcchc14, Zdhhc8, Zmiz1, Zswim8, Zzef1
